Gene set: BRD-K26251149
Species: Homo sapiens
Database: Harmonizome dataset LINCS L1000 CMAP Chemical Perturbation Consensus Signatures
Set type: small molecule perturbation
Association: gene-small molecule associations by differential expression of gene following small molecule perturbation
Measurement: gene expression by L1000 assay

Increased expression (207):
KLHL25 SDF2L1 CRAT SLC16A10 APOD AHSA1 FDFT1 STX4 PLEKHA1 FKBP4 PEX11A LINS1 MSX1 RAD9A PRDM13 SMOX ATP6V0D1 ATP6V1F SGK2 MAP3K3 PNP TST KATNB1 GABARAPL1 KAT6A
ADAMTS3 CMTM6 CALCOCO2 ATP6V0C ATP6V0B TCIRG1 PRR13 CTSA LRRC49 ARF5 RNFT2 TMED3 PSMD13 DGKG GCC1 CSNK1D TAX1BP1 TNXB BLCAP DPF1 RETREG1 MYD88 TRIM38 EGR2 CIB1
PHEX PLK3 ZNF671 CITED1 SLIT1 SNF8 SEPHS2 CFD AP3S2 ADTRP PIK3R3 EFNA4 PLP2 POM121L9P DCP1A AP5Z1 STARD3 TUBA1A SFRP5 SCAND2P G6PD NAGK HSD17B2 CX3CL1 GCNT3
GNAI2 MRPL18 GCC2 AACS GPRIN2 RHPN1-AS1 PYHIN1 DGKA MAGT1 AUP1 NFYC RETSAT CLCN7 MNMIP1 ZNF557 TNFSF14 NUDC RUFY2 MAFG CACNA1I IFT122 WIF1 FLRT1 ETV5 FGFR1
CLGN NARF VPS9D1 ELOVL1 COASY SMARCD2 OR7A17 DNAJB1 ZNF654 MARCHF3 LMBR1L KLHL36 ETNK1 ACO1 ZNF212 DNMT1 PCDH9 HSPA4L ZNF432 NADK ATP1B2 DNAJC22 HSPH1 ELANE PTPRH
PCSK1N SEMA6D ZNF280A DLL3 TMEM8B TTC21B QSOX1 CLUHP3 CT55 P4HB PEX2 LCMT1 NOS1AP CGREF1 TWF2 EGR3 HPCAL1 DDIT4 TSPYL2 NASP RNF24 AOC2 KDM7A INSL4 BIN3
MATCAP2 TENT5A KIAA0513 POR SCUBE2 TAOK3 UBA1 SLC17A7 ANGPT2 SS18L2 DUSP8 SDF4 RGS2 CRYBB2P1 RNF41 ATF3 ILKAP CABIN1 IL6R NIT1 SLC25A1 CCR6 MCOLN3 BSN OAZ2
WIPI2 UBFD1 NOSIP NSG1 CARS1 SPATA2L STYK1 CLSTN3 UBE2O MANBA LGALS9 YKT6 AP1B1 IDH1 SLC35A2 PIK3C2B HS3ST1 SH3BGRL3 RTEL1 BLVRA NKX2-5 ULBP2 ARL14 HADHA SEC24D
SLC2A11 GPR132 ZNF3 PRAME DHX38 HRK NR1H4

Decreased expression (228):
PPP4R1, FANCL, SEM1, TTC27, SYDE1, PPP2R5E, MYL9, SMYD2, ARB2A, ALDH3A2, CREB3L1, SPRR3, ALG8, GRM8, NPR3, SPRR1A, HCN2, TUBGCP3, MTMR2, HES1, SPRR1B, HOXA4, CDH6, SLC25A13, SLC10A1,
KRT6B, RPH3A, SLC17A1, PIBF1, SEH1L, SMYD3, KCMF1, SCARF1, COX10, VCAM1, TGFB1I1, ALDH7A1, BHMT, GRSF1, GTF3C2, RPL26, DBP, APOBEC3A, PTP4A3, TSPAN12, KRT6A, WDR3, FSTL1, APOBEC3B, JCHAIN,
TPM1, THAP12, CEP55, TXNDC15, PFDN1, TRIM29, DIPK1A, STRN3, EHBP1, THY1, GAST, PFDN4, GTF2IRD1, LAMC1, MRPL3, HOXA3, NINJ2, COL4A1, NACC2, DAB1, SNTB1, ABCE1, FRS3, RNASEH2B, URB2,
TRIM37, DNAAF2, AKT3, NEUROG1, NUP155, MYF5, OLFML2A, CD300A, CHRM3, KRT16, ATP11A, GLS, AOAH, MED13L, TRPC3, MYLK, CDYL, HOXA6, SYN3, CCDC51, MRPS30, SLITRK5, STARD13, OTC, SIRT5,
KHDRBS2, FAIM, BHMT2, SET, ZIC4, CUTA, MEIS1, ITGA4, SPIN1, NARS2, ADAM19, GBP1, USP48, FOXE1, KCNJ15, JCAD, COL5A1, GIMAP6, BRD3, NUP62, AMOTL2, SMAD7, BICRAL, WIPF1, CCNG1,
QTMAN, KCNA5, XRCC4, SPRR2B, VAPA, SVIL, PACC1, PTPRD, CEP192, TG, TMSB4Y, URI1, RNF220, PAAF1, HLA-F-AS1, GNPAT, MSH2, HMGXB4, PSMG2, BRIX1, RDH14, AGL, NCOA2, URB1, NHLH2,
DCBLD2, PLXNC1, SNRPE, KLF12, CDK18, SPDL1, CDC42BPA, ALDH1B1, DPP4, NACA4P, MCAM, TNFRSF17, TOR1A, KCTD3, DARS1, FXN, MZB1, ABCB11, KIF20A, PFKM, CRHBP, NR1D2, LRRK1, KHDRBS3, CTNNA3,
SLC6A13, NEDD4, SENP6, GFI1B, RAB1B, SETD3, AIF1, BICD2, SUGCT, HPD, EBI3, NSA2, BORA, FUBP3, HOXA2, EPHA2, NECTIN3, ACKR2, PTPN12, GALNT1, C9orf40, FADD, NDN, ST8SIA3, CIT,
CDK6, SHBG, TIMCC, ITGA1, STS, TFB2M, RGN, CD53, TAGLN, MSH3, SUPT20H, DCC, GUCY1B1, RALBP1, OR2H1, LCP2, ADSL, DNASE1L3, CCDC88C, ADGRL2, GPR20, TSPY1, RBFOX2, SLC2A5, FLOT1,
SPANXD, ROCK2, JADE2
